Silenced gene: PEX10
Species: Homo sapiens
Database: CM4AI KOLF21J CRISPRi Gene Perturbation Atlas, Harmonizome

Up-regulated genes (235):
A3GALT2, ABCA4, ADRB3, ALG10B, AMER2, ANKRD55, AP4S1, APOBEC1, ARL17A, ARR3, ARX, ASAH2, AVPR1A, AVPR2, BPI, BPIFA2, BPIFC, BRINP2, C18orf63, C1orf167, C7orf57, C9orf152, CARNS1, CATSPER3, CCDC59,
CCDC83, CCER2, CCL22, CD38, CD79A, CD93, CDKN2B, CELA2A, CELA3A, CEP290, CERKL, CFAP184, CFAP210, CFAP299, CFHR3, CGB7, CHI3L2, CHRNA2, CHRNA6, CLDN2, CLEC4D, CLEC6A, CLNK, COQ7, CPNE8,
CRELD2, CRYAA, CRYGC, CSDC2, CSRP3, CTSS, CUX2, CYP2A6, DBH, DCUN1D4, DEFB126, DLX3, DSG3, DYNAP, ECM1, EHHADH, EPHA3, ERBB3, EREG, ERVMER34-1, ETAA1, EXOC1L, EXOC5, EXTL1, EXTL3,
F2RL2, FAM25G, FETUB, FGD2, FGF20, FMO1, FOLR3, FRK, GALC, GALNT13, GATA6, GFI1, GFI1B, GNG5B, GOLGA6B, GOLGA8Q, GPR37L1, GPR61, GPR83, GPT, GRAP2, GRK1, H1-1, H2BC3, H3C14,
HAND1, HBA2, HCRTR2, HPS6, HRCT1, HTD2, HTR3B, HUS1B, INKA2, INSM1, IRAK2, ITFG2, ITPRID1, ITSN1, KCNH3, KCNJ1, KCNN4, KIAA1755, KLK11, KLK6, KRTAP4-1, LCN15, LCN2, LDHAL6B, LIN9,
LITAFD, LMOD2, LMOD3, LOC102724877, LPAR1, LRRC10B, LRRC31, LVRN, LY96, MAB21L3, MPP7, MTRR, MUC5B, MYBPC1, MYT1L, NAF1, NKAIN1, NR1H4, NTN5, NXPH2, OCSTAMP, OIT3, OLAH, OOSP1, OR2AT4,
OR2M4, OR51M1, OR8B8, OSR1, OSTN, OTOA, OTP, P2RY6, PAGE4, PCDHGB4, PCP2, PGA5, PHGR1, PHOX2A, PLPP4, PMCH, PMP22, POTEI, PRTN3, PSG8, PSMG2, PTGS1, RAP2C, RASD2, RGS11,
RPEL1, RPL3L, RREB1, RS1, RSF1, RUNDC3A, S100A2, SAMD12, SAMD7, SCPPPQ1, SEL1L2, SELP, SHROOM4, SIGLEC16, SLC22A10, SLC45A2, SLC66A2, SLC6A20, SLPI, SMAD1, SMIM22, SMYD1, SNCAIP, SPI1, SPMIP1,
SPNS2, SRARP, SRL, TACR2, TAS2R46, TBC1D10C, TCF21, TEX48, THEMIS, TMEM190, TMEM235, TMEM45B, TMEM95, TMOD4, TOPAZ1, TREH, TRIM55, TRMT11, TRPM8, TSGA13, TSNAXIP1, TSPAN19, TSPAN32, TTLL2, TYRP1,
UBE2F, VAT1L, VSX1, ZNF132, ZNF503, ZNF585B, ZNF593OS, ZNF726, ZPLD1, ZWINT
